# indapamide-4335

Organism: Homo sapiens
Source: Harmonizome dataset CMAP Signatures of Differentially Expressed Genes for Small Molecules
Set type: small molecule perturbation
Association: gene-small molecule associations by differential expression of gene following small molecule perturbation
Measurement: gene expression by microarray

Increased expression (97):
A2M, ACVR1B, ADAM12, APC2, AQP6, ARHGAP28, ARTN, ASPN, ATP6V0A2, BICD1, BMP7, CAMSAP1, CASP2, CEP41, CHRNB1, CLEC4E, CNTN5, CNTNAP2, COPE, CRAT, CTNS, CYP1B1, DCTN1, DKFZP434C153, DNAAF1,
DNAJC16, DNMT3A, DRC3, ELAVL3, EPAS1, FBXO31, GBP2, GOLGA8A, GRIK5, H4C3, HECW1, HERC4, HNF4A, HOPX, HRG, IL11, IL12RB1, IL32, IL6ST, ING2, ITGA4, KDELR3, LGALS14, LOC100294391, LRRC75B,
MAPK8, MEAK7, MED18, MED25, MET, MMP11, NBR2, NFIB, NPEPPS, NPTX1, NT5M, NTS, NUMA1, ONECUT2, PASK, PCK1, PDE2A, PDE4DIP, PDLIM3, PMS2P3, PPP1R14D, PRB4, PRTN3, PTGER1, RAP2A,
RNF122, RNF17, RPL10, RPS6KA6, SAYSD1, SF1, SFTPB, SIRPB1, SIRT4, SLC3A1, ST3GAL5, THRA, TIMP3, TRIL, TSC22D2, TSGA10, USP22, WIZ, WNT3, ZBTB7A, ZMYM2, ZMYND8

Decreased expression (100):
- ABL2 (ABL proto-oncogene 2, non-receptor tyrosine kinase)
- ACTC1 (actin alpha cardiac muscle 1)
- ADAM23 (ADAM metallopeptidase domain 23)
- ADGRB2 (adhesion G protein-coupled receptor B2)
- ADTRP (androgen dependent TFPI regulating protein)
- AFF4 (ALF transcription elongation factor 4)
- AHDC1 (AT-hook DNA binding motif containing 1)
- ANKRD40 (ankyrin repeat domain 40)
- ARHGEF38 (Rho guanine nucleotide exchange factor 38)
- ARRB2 (arrestin beta 2)
- ARSB (arylsulfatase B)
- ASPSCR1 (ASPSCR1 tether for SLC2A4, UBX domain containing)
- B3GALT4 (beta-1,3-galactosyltransferase 4)
- BTBD2 (BTB domain containing 2)
- CCDC85C (coiled-coil domain containing 85C)
- CDK6 (cyclin dependent kinase 6)
- CDKL3 (cyclin dependent kinase like 3)
- CHRNA10 (cholinergic receptor nicotinic alpha 10 subunit)
- CNOT3 (CCR4-NOT transcription complex subunit 3)
- CPNE7 (copine 7)
- DNAJA4 (DnaJ heat shock protein family (Hsp40) member A4)
- DOCK1 (dedicator of cytokinesis 1)
- EFHD2 (EF-hand domain family member D2)
- EIF5A2 (eukaryotic translation initiation factor 5A2)
- ELMO3 (engulfment and cell motility 3)
- ERCC2 (ERCC excision repair 2, TFIIH core complex helicase subunit)
- ESRRG (estrogen related receptor gamma)
- FGL1 (fibrinogen like 1)
- FKBP5 (FKBP prolyl isomerase 5)
- FLJ21369
- FSTL3 (follistatin like 3)
- GAN (gigaxonin)
- GPRIN2 (G protein regulated inducer of neurite outgrowth 2)
- GRAMD4 (GRAM domain containing 4)
- GTF2IRD1 (GTF2I repeat domain containing 1)
- H2BC17 (H2B clustered histone 17)
- HLA-DMA (major histocompatibility complex, class II, DM alpha)
- HOMER2 (homer scaffold protein 2)
- IFNA14 (interferon alpha 14)
- IL2 (interleukin 2)
- ITPKA (inositol-trisphosphate 3-kinase A)
- KCNJ12 (potassium inwardly rectifying channel subfamily J member 12)
- KCNMB4 (potassium calcium-activated channel subfamily M regulatory beta subunit 4)
- KCNN1 (potassium calcium-activated channel subfamily N member 1)
- KLC2 (kinesin light chain 2)
- LATS1 (large tumor suppressor kinase 1)
- LIMS2 (LIM zinc finger domain containing 2)
- LRRC61 (leucine rich repeat containing 61)
- LYRM9 (LYR motif containing 9)
- MICU1 (mitochondrial calcium uptake 1)
- MXRA8 (matrix remodeling associated 8)
- MYH15 (myosin heavy chain 15)
- NKX3-2 (NK3 homeobox 2)
- NPFFR1 (neuropeptide FF receptor 1)
- ODF2 (outer dense fiber of sperm tails 2)
- OR12D2 (olfactory receptor family 12 subfamily D member 2)
- OSGIN1 (oxidative stress induced growth inhibitor 1)
- P2RY6 (pyrimidinergic receptor P2Y6)
- PICK1 (protein interacting with PRKCA 1)
- PIK3R2 (phosphoinositide-3-kinase regulatory subunit 2)
- PILRB (paired immunoglobin like type 2 receptor beta)
- PLAC1 (placenta associated 1)
- PLSCR2 (phospholipid scramblase 2)
- PLXNB3 (plexin B3)
- POLM (DNA polymerase mu)
- POM121 (POM121 transmembrane nucleoporin)
- PPP2R3B (protein phosphatase 2 regulatory subunit B''beta)
- PRSS53 (serine protease 53)
- PRSS8 (serine protease 8)
- PSKH1 (protein serine kinase H1)
- PTPRU (protein tyrosine phosphatase receptor type U)
- RABL6 (RAB, member RAS oncogene family like 6)
- RHOBTB2 (Rho related BTB domain containing 2)
- RUNX1-IT1 (RUNX1 intronic transcript 1)
- SAMD9 (sterile alpha motif domain containing 9)
- SBNO2 (strawberry notch homolog 2)
- SENP7 (SUMO specific peptidase 7)
- SH3GL1 (SH3 domain containing GRB2 like 1, endophilin A2)
- SLC35C1 (solute carrier family 35 member C1)
- SLC6A20 (solute carrier family 6 member 20)
- SLC9A5 (solute carrier family 9 member A5)
- SSBP3 (single stranded DNA binding protein 3)
- TAGLN (transgelin)
- TEAD3 (TEA domain transcription factor 3)
- TET3 (tet methylcytosine dioxygenase 3)
- TFAP4 (transcription factor AP-4)
- TGFBI (transforming growth factor beta induced)
- TIGD6 (tigger transposable element derived 6)
- TLN1 (talin 1)
- TNFSF12 (TNF superfamily member 12)
- TSC22D4 (TSC22 domain family member 4)
- TSPAN32 (tetraspanin 32)
- WDR25 (WD repeat domain 25)
- ZC3H12A (zinc finger CCCH-type containing 12A)
- ZFHX3 (zinc finger homeobox 3)
- ZNF155 (zinc finger protein 155)
- ZNF222 (zinc finger protein 222)
- ZNF324 (zinc finger protein 324)
- ZNF749 (zinc finger protein 749)
- ZNF76 (zinc finger protein 76)
